Organism: Homo sapiens
Source: Enrichr library RNAseq Automatic GEO Signatures Human
Set type: genes differentially expressed between conditions of a GEO RNA-seq study

Up-regulated or higher (250):
A4GALT, AC241585.1, AGAP3, AGRN, AHDC1, ALDH16A1, ALKBH7, AMDHD2, ANAPC11, ANO8, APRT, ARHGAP45, ARPC1B, ARSA, ATP5F1D, ATP6V0B, B3GAT3, B9D2, BAD, BLVRB, BRAT1, BSCL2, C1orf122, CAPS, CCDC71L,
CDC34, CELSR1, CH17-472G23.2, CHCHD2, CHMP6, CHPF, CMC1, COA6, COL18A1, COL6A1, COMMD6, COMMD8, COMT, COPE, COPS9, CORO7, COX11, COX5B, COX8A, CRELD2, CTBP1, CTD-2583A14.10, CTU2, CYB561D2, CYBC1,
DGCR6L, DMAC1, DOHH, DPM3, DUT, DYNLL1, ECI1, EEF1D, ELOB, EMC10, EMILIN1, ENKD1, EPN1, ESRRA, EVA1B, EXOSC4, F12, FAM131A, FAM199X, FANCF, FAU, FBXW5, FZD2, GCSHP5, GIPC1,
GNB1L, GPAA1, GPC1, GSDMD, GUK1, H1-10, H2AX, HELZ2, HNRNPA0, HSPG2, ICAM5, ID1, IFI27L2, IL11, ISG15, JOSD2, JTB, KANK1, KCNAB2, KGD4, KLHDC8B, LAMA5, LMF2, LMNA, LMNB2,
LRP1, LRPAP1, LSM7, MAP2K2, MAP3K11, MBD3, MEGF6, METRNL, MICOS13, MMP17, MPC2, MPG, MPLKIP, MRPL34, MRPL52, MRPL53, MRPS12, MRPS34, MVD, MXD3, MZT2A, MZT2B, NAA38, NAPRT, NDUFA1,
NDUFA2, NDUFAB1, NDUFB11, NDUFB7, NDUFC1, NDUFS3, NDUFS6, NDUFS7, NDUFS8, NECAB3, NIPSNAP3A, NME2, NME3, NOP53, NR2F6, NTHL1, NUBP2, NUDT22, OGFR, OPLAH, ORAI2, PARP10, PAXX, PC, PDLIM2,
PIN1, PIP5K1C, PITPNM1, PKD1, PLEKHH3, PLXNA1, PNPLA6, POLD1, POLD4, POLE4, POLR2L, POLRMT, PPDPF, PSMB10, PTDSS2, PTRH1, PYURF, RAB11B, RAB43, RAB4B, RAB5IF, RABAC1, RAVER1, RBCK1, RHOT2,
RIPK4, RNH1, RNPEPL1, ROMO1, RP11-108M9.5, RP11-196G11.1, RPL18, RPL36, RPL39, RPLP1, RPLP2, RPS12, RPS15, RPS19, RPS19BP1, RPS21, RPS28, SAC3D1, SAPCD2, SBF1, SCRN2, SDF2L1, SDR39U1, SEC61B, SELENOH,
SIGIRR, SIVA1, SLC12A9, SLC16A3, SLC25A6, SLC2A6, SLC33A2, SLC38A10, SLC52A2, SLC67A1, SLC6A15, SLC75A1, SMDT1, SMN1, SPATA2L, SPHK2, SPON2, SPSB3, SSBP4, SSR4, TAX1BP3, TBL3, TEDC1, TMEM129, TNFRSF14,
TNFRSF6B, TNK2, TRABD, TRAPPC5, TRAPPC6A, TRIP6, TSC22D4, TSEN34, TSPAN4, TSPO, TSR3, TSSC4, TUBB3, TXNDC17, UBXN6, UNC5C, UQCC3, UQCC5, UQCR11, VASN, VPS51, WDR18, YIPF2, ZDHHC12, ZDHHC8

Down-regulated or lower (250):
BRIX1, ZNG1C, SMN2, PTPN18, ERG28, SUPT6H, DTNBP1, KCTD2, RNPS1, E2F8, PLP2, RP11-849H4.2, COMMD9, FANCE, MIX23, MAK16, IMPDH2, PUM1, PCDHGA10, PSMD8, PITRM1, RP11-438J1.1, AKAP1, UBAP2L, PNN,
TIMELESS, BUD23, RP11-343C2.9, FYB2, HMGA1, NOLC1, UTP14A, THAP1, ARIH2, LSM12P1, ELOVL1, CSNK2A1, CASC3, SRRM1, MT-ND4L, MGST1, H3P6, YBX1, ALG3, GLTP, SNW1, CTD-2369P2.12, RAD23A, USP42, TCAF1P1,
YY1AP1, IKBKGP1, HEATR6, NCOA5, AL022067.1, RP11-598P20.5, NSA2, XRCC2, MACO1, RNF214, TEX261, RP11-313P13.4, POLR2J3, BUD13, EBNA1BP2, PRR3, SLC29A3, LRRC75A, POLD3, CHAF1B, GPS2, AC096949.1, EPS15L1, TTC7B, EXT1,
MED1, TULP3, PATL1, PSMC3IP, POLDIP3, VPS72, CPSF7, PRDM2, SPDYE3, NSRP1, RP11-468E2.1, FAM3C2P, CPT1B, TERF2, PABPC1, MRPL33, CDCA7L, EIF4EBP1, FKBP4, KMT5A, FUBP1, TRAF3IP2, ITK, NSFL1C, E2F4,
CENATAC, DHX38, SLC25A28, SLTM, SRRT, F8A1, MTND2P28, PROSER1, DCAF1, ZBTB2, SCNM1, NOL8, SNAI1, DDX23, HASPIN, POLD2, FIP1L1, TUBG1, RP11-286N22.8, TRNP1, PLAGL2, ABCF1, KAT5, BMAL1, TRAPPC10,
TCF20, GSK3A, RIPK1, RTL3, EBAG9, RSU1, EZH2, POM121, ITGB1P1, RP4-539M6.19, AATF, GPATCH8, RBM22, PRMT5, MT1X, PEA15, GBA1LP, SF3B4, TOX4, RPL23AP42, MRPS5, HIRIP3, FAAHP1, TTLL5, FAM86DP,
SRCAP, AP000275.65, CHAMP1, DNAJC14, ELP3, CLPTM1, SIGMAR1, MT-ND1, DROSHA, ELF4, PKP4, DDX27, ERVK3-1, CASP4, RP11-544M22.13, SUPT4H1, FXYD5, RPL6, IK, PTRH2, QRICH1, CHRAC1, HMOX2, RP11-777B9.5, PA2G4,
EIF4ENIF1, ASAP1, TOE1, CTD-3074O7.11, MCM4, MKNK1, SMG7, BCCIP, SPECC1, SH3RF2, PPM1G, SPECC1L-ADORA2A, NOP2, MTRR, RP11-231C14.4, MANSC1, RCC1, CSAG1, RPRD2, SF3B2, CWC25, CRTC2, DACT3, PUM3, ATXN2,
ZSWIM6, CIZ1, AC004057.1, UBE2Q1, ARRB2, CASP2, PSMF1, C1QBP, RP11-134F2.8, AC009950.1, DCLRE1B, AL109923.1, ZDHHC5, NUP153, MRPL37, GNL3, MDC1, MANBAL, PGD, HAX1, TP53BP2, NMT1, FTSJ3, TSR1, DDX19A,
UFD1, TIMM21, MBD6, PARP1, ZSCAN21, SMARCB1, GPATCH4, TMEM265, GTF3C5, DPF2, BZW1P2, RPL36A, ZSWIM1, WRAP53, CRCP, MT-ND2, HNRNPH3, RABGGTA, SPDYA, DNTTIP1, SMAP2, ORC1, ABLIM3, BMS1P7, NPIPB5

Set: Kank1 Inducing Cxxc5 Sheath GSE85271 1
Study: GSE85271
